Organism: Homo sapiens
Source: Enrichr library LINCS L1000 Chem Pert
Set type: genes differentially expressed after treatment with a drug or compound
Resource: https://clue.io/

Up-regulated or higher (118):
EPOR, AQP1, FNBP1, CYP51A1, ARID1A, DERA, CACNG5, HDGFL3, MNAT1, ADAMTS7, NIPSNAP1, EYA2, ZNF148, CAPN10, GCLC, ITGA2B, CD44, C5, TMCO1, TFPI, NPTX1, ITGB5, PKIG, ARHGAP35, CPD,
ARID5B, JPT2, CHD8, TGFB2, DSG2, FBXO21, SMNDC1, GPR107, PSIP1, CEP76, DIAPH2, CRELD2, ARHGAP33, AURKA, CRAT, PPP2R2D, EPAS1, ATG10, LHCGR, EP400, PLXDC1, LINC00588, ABCA6, CROCC, PLCE1,
EDA, PPCDC, FZD3, VDAC1, ATG13, EN1, BRS3, CALU, ATXN10, PRPF4, ADCY2, NOTCH1, ADCYAP1, DBH, PLXNA1, PPIB, HGD, ENTPD6, REEP5, FAIM, DYNLT1, PKP3, CMPK1, CTRB2, NABP1,
SYK, CCL25, STUM, CASP8, CPA2, SORBS3, EIF1AX, ARID4B, AASS, AGO2, EFCAB11, SLC27A3, HAVCR1, CARMIL1, PAX4, NPTN, IFNA2, KIF5C, COX7C, MLN, UBQLN2, EPB41L3, NR0B1, ATP2C1, CDH3,
GTF2H2B, ZNF512B, ATP11A, CACNA1G, URI1, ACSF2, LAP3, CST8, UBR5, HOMER2, ADH5, ABCA5, APOE, BCLAF1, PHKB, PLXNB1, NR0B2, CPNE3

Down-regulated or lower (45):
- AAGAB (alpha and gamma adaptin binding protein)
- ACOT7 (acyl-CoA thioesterase 7)
- ACOX1 (acyl-CoA oxidase 1)
- AFF1 (ALF transcription elongation factor 1)
- AK2 (adenylate kinase 2)
- APOE (apolipoprotein E)
- APOOL (apolipoprotein O like)
- ARHGAP33 (Rho GTPase activating protein 33)
- ARIH1 (ariadne RBR E3 ubiquitin protein ligase 1)
- ASB1 (ankyrin repeat and SOCS box containing 1)
- ASB6 (ankyrin repeat and SOCS box containing 6)
- ATP5MG (ATP synthase membrane subunit g)
- BNIP3L (BCL2 interacting protein 3 like)
- CD24 (CD24 molecule)
- CHIC2 (cysteine rich hydrophobic domain 2)
- COPZ1 (coat protein complex I subunit zeta 1)
- DAXX (death domain associated protein)
- DCSTAMP (dendrocyte expressed seven transmembrane protein)
- DSCR4 (Down syndrome critical region 4)
- DTX2 (deltex E3 ubiquitin ligase 2)
- DYRK2 (dual specificity tyrosine phosphorylation regulated kinase 2)
- EGFR (epidermal growth factor receptor)
- GABRR2 (gamma-aminobutyric acid type A receptor subunit rho2)
- GATA3 (GATA binding protein 3)
- GMDS (GDP-mannose 4,6-dehydratase)
- GP9 (glycoprotein IX platelet)
- GRM8 (glutamate metabotropic receptor 8)
- HBB (hemoglobin subunit beta)
- HNRNPH2 (heterogeneous nuclear ribonucleoprotein H2)
- HTR3A (5-hydroxytryptamine receptor 3A)
- HTRA1 (HtrA serine peptidase 1)
- IFNW1 (interferon omega 1)
- IGF2R (insulin like growth factor 2 receptor)
- KIF18B (kinesin family member 18B)
- NOX1 (NADPH oxidase 1)
- NPBWR2 (neuropeptides B and W receptor 2)
- ODR4 (odr-4 GPCR localization factor homolog)
- OXA1L (OXA1L mitochondrial inner membrane insertase)
- P4HA2 (prolyl 4-hydroxylase subunit alpha 2)
- PTPRF (protein tyrosine phosphatase receptor type F)
- QPCT (glutaminyl-peptide cyclotransferase)
- RADX (RPA1 related single stranded DNA binding protein, X-linked)
- RRAGA (Ras related GTP binding A)
- SUZ12 (SUZ12 polycomb repressive complex 2 subunit)
- TMEM258 (transmembrane protein 258)

Gene list: CPC006 H1299 6H-BRD-K17140735-11.1000003815
